CPC014 A375 6H-s1039-10.0
Homo sapiens, Enrichr library LINCS L1000 Chem Pert

Set type: genes differentially expressed after treatment with a drug or compound
Resource: https://clue.io/

Up-regulated or higher (28):
- MTMR7 (myotubularin related protein 7)
- DPT (dermatopontin)
- ARHGEF6 (Rac/Cdc42 guanine nucleotide exchange factor 6)
- ZNF132 (zinc finger protein 132)
- HOXB8 (homeobox B8)
- CDK10 (cyclin dependent kinase 10)
- DYRK1B (dual specificity tyrosine phosphorylation regulated kinase 1B)
- TBC1D9 (TBC1 domain family member 9)
- IFT81 (intraflagellar transport 81)
- RNF34 (ring finger protein 34)
- IL12A (interleukin 12A)
- CALU (calumenin)
- TCP10L3 (t-complex 10 like 3 (pseudogene))
- POU5F1P4 (POU class 5 homeobox 1 pseudogene 4)
- SOX11 (SRY-box transcription factor 11)
- NALF2 (NALCN channel auxiliary factor 2)
- PTK2B (protein tyrosine kinase 2 beta)
- RPL18 (ribosomal protein L18)
- PLXNA1 (plexin A1)
- APOC4 (apolipoprotein C4)
- CLIP1 (CAP-Gly domain containing linker protein 1)
- DSG2 (desmoglein 2)
- IDS (iduronate 2-sulfatase)
- INVS (inversin)
- PKLR (pyruvate kinase L/R)
- BRCA2 (BRCA2 DNA repair associated)
- ADGRE5 (adhesion G protein-coupled receptor E5)
- ECEL1 (endothelin converting enzyme like 1)

Down-regulated or lower (40):
- ABCC6 (ATP binding cassette subfamily C member 6)
- ADAM28 (ADAM metallopeptidase domain 28)
- AKAP13 (A-kinase anchoring protein 13)
- ALDH6A1 (aldehyde dehydrogenase 6 family member A1)
- AP3S2 (adaptor related protein complex 3 subunit sigma 2)
- APMAP (adipocyte plasma membrane associated protein)
- ARSD (arylsulfatase D)
- ASMTL (acetylserotonin O-methyltransferase like)
- BCAR3 (BCAR3 adaptor protein, NSP family member)
- CA5BP1 (carbonic anhydrase 5B pseudogene 1)
- CAT (catalase)
- CDKN2A (cyclin dependent kinase inhibitor 2A)
- CENPN (centromere protein N)
- COIL (coilin)
- COPS7B (COP9 signalosome subunit 7B)
- COPS8 (COP9 signalosome subunit 8)
- CROCCP3 (CROCC pseudogene 3)
- DAG1 (dystroglycan 1)
- DNMT1 (DNA methyltransferase 1)
- ELOC (elongin C)
- ELSPBP1 (epididymal sperm binding protein 1)
- EPS8L1 (EPS8 signaling adaptor L1)
- FOS (Fos proto-oncogene, AP-1 transcription factor subunit)
- FOXD2 (forkhead box D2)
- FTSJ1 (FtsJ RNA 2'-O-methyltransferase 1)
- GINS2 (GINS complex subunit 2)
- GNRHR (gonadotropin releasing hormone receptor)
- GORASP2 (golgi reassembly stacking protein 2)
- H2BC8 (H2B clustered histone 8)
- HLA-DRA (major histocompatibility complex, class II, DR alpha)
- IL15 (interleukin 15)
- JMJD7 (jumonji domain containing 7)
- MTCL1 (microtubule crosslinking factor 1)
- NOP14-AS1 (NOP14 antisense RNA 1)
- NR4A2 (nuclear receptor subfamily 4 group A member 2)
- RBKS (ribokinase)
- STUM (stum, mechanosensory transduction mediator homolog)
- TMEM230 (transmembrane protein 230)
- VIPAS39 (VPS33B interacting protein, apical-basolateral polarity regulator, spe-39 homolog)
- ZNF10 (zinc finger protein 10)
